Organism: Homo sapiens
Source: Harmonizome dataset LINCS L1000 CMAP Chemical Perturbation Consensus Signatures
Set type: small molecule perturbation
Association: gene-small molecule associations by differential expression of gene following small molecule perturbation
Measurement: gene expression by L1000 assay

Increased expression (351):
CRHBP, EPHB4, AFM, TXNL4B, PAH, SNRPF, SLC2A2, BHMT2, G6PC1, CETN3, HAO1, NRG1, F9, CYP4F2, GLYAT, DBF4B, PDPR, PLG, HYAL1, AADAC, TEX14, BHMT, SDS, CPB2, CRYAA,
UGT2B4, CNTN6, VIP, PROC, CCR4, CFHR5, HGF, MC4R, ENTREP2, APCS, ORM1, CPN2, HAO2, KNG1, SLC34A1, SERPINA4, RPSA, ATP5F1D, ANGPTL3, PCGF3, SERPINC1, PLA2G2F, SERPINA7, FKBP14, AGXT,
TBCA, GCKR, GYS2, GCM1, QPCTL, NPHS2, GRPEL1, GIPC2, SCAI, ALDH8A1, BRCA2, FOXD3, CCIN, MTTP, C8B, PEX5L, SHBG, ADH6, GABRA5, DPYS, CYP4A11, SULT2A1, GGCX, TBR1, UQCRH,
STK10, RLBP1, CIAPIN1, NAT8B, ALDH4A1, ELOVL6, C6, AMBP, PRKCE, ADM2, MMP10, FABP1, CNGB1, TUBA1C, HPR, IL33R, RAVER2, FETUB, PDE6H, LPA, PPP1R16B, AGGF1, UBE2D2, NOL11, FAM13B,
LIPG, TMA7, MLNR, NACA, MYO16, F13B, OTC, MBL2, C8G, SUPV3L1, SLC38A4, VPS72, F12, AFF2, SEPTIN6, PPARA, SLC22A8, IKZF3, TIGAR, GPR15, RPS14P3, UPB1, ALG5, TXNL4A, NOX3,
ALDOB, ZNF345, CADPS, C9, RPL35, TTR, NPY2R, SCN8A, COX7C, SLC5A12, HPD, ABCA6, C8A, PPIB, KHDRBS2, SREK1IP1, TRIB3, FAM76A, EPHA7, NDUFA8, NR1I3, CDO1, PCDH8, PHF24, RAD51,
APOF, ACAA2, CCDC198, GBA3, SERPINA6, TACO1, EPPK1, CHRM3, MRPL46, TAF13, SARDH, VAV2, UNC93A, XPNPEP2, CYP2A6, MST1, LPAR4, CRP, CPNE6, APOM, BAAT, F11, ITIH1, ATP5MC3, SLCO1B1,
LECT2, H4C1, LDB2, SLC17A3, FRMPD1, GADD45A, TNFRSF8, ANGPT4, SHMT1, ASGR1, SLC7A9, ABCG5, BPTF, SLC12A1, SLC12A2, LGALS4, CYP3A4, UTF1, TAF1, CRYBB1, OR2J3, NDUFB3, HS3ST2, LYZL6, RPLP1,
PIPOX, CDH9, FBP1, TAF4B, AKR1D1, LAPTM5, LMTK1, TREX2, SEC61B, UGT2A3, ATP5PD, SLC17A1, CLDN11, TTPA, FAM13C, OASL, SLC10A1, TIMM13, SLC17A9, TRPC6, ATAD5, EPB41, OGDHL, ABCD2, ALB,
ARHGDIB, ITGA1, FGL1, SMG1, LY6H, KCNA3, TRPV5, OR6A2, SH3TC2, OR11A1, IL36G, WBP4, ALDH1B1, PSKH1, PCDHGC3, SOX3, TRAF3IP3, PON1, PMM2, IL36RN, ADAMTS12, MRPL35, XRCC4, PRG4, ZNF286A,
PSMA5, SLC25A3, PTPRD, VDAC1, ZNF780B, RAPGEF4, CD320, MRPS31, ATP10B, F2RL1, NHERF4, MRPS7, HTR2A, ZNF81, PITPNM3, CUX2, STARD5, HSD11B1, GRB2, SLC7A4, CYP2C9, CYP3A7, GDF10, KL, SLC6A15,
EXOC6B, SLC2A5, RNF44, GABRA2, PRKG1, IL12RB2, GNAS, CABP5, TM4SF4, ARHGEF38, TTC1, PRR34, TNP2, RPL26, MDH1, CYP19A1, SLC22A7, NR1H4, CEP295, GRIK3, SUCLG1, CSNK1A1, MRPL22, UGT2B15, KLRG1,
TEX12, COX4I1, TAF9, ART4, HELLS, NELL1, CEP152, GJB5, SERPINA10, SEC61G, EPHB1, CFHR4, AMACR, NPHS1, SNRK, VENTX, PXMP2, FRMD8, SLC35D1, SIRT4, SLC16A7, SLC66A3, INHBC, FCN2, RNF185,
SPRY4, SUV39H2, R3HDM4, SLC22A1, OAS2, A1CF, LMO2, KIAA0408, MFNG, DOK3, MACO1, SLC47A1, WASHC3, F2R, FEZF2, ERC1, HGFAC, NR1I2, ALAS1, FRMPD4, BCAT1, TOMM22, MCF2L2, NCS1, DKK2,
DAD1

Decreased expression (200):
FIG4, ZSCAN18, HCP5, UST, PYCR1, CCNO, HLA-DMA, STX4, RPA2, MUC1, IGLL1, IFT70A, LRP1, LTF, TPM1, GPRC5D, TPD52L1, TCF4, CNKSR1, EXT2, HEG1, LEF1, FAT1, LMF1, KAZALD1,
AP1M2, DNAH7, BTN3A2, POU6F1, GALE, CD1A, FDFT1, FUT2, BTN3A1, AP1G2, BIRC3, ALOX5, SLC35A2, CUL7, SNF8, FGD1, SHTN1, CTPS2, PLP2, ERMAP, ALDH5A1, TNFSF13, NCOA1, ORAI3, PCNX2,
L3MBTL1, TENM4, USP24, ERMP1, U2SURP, PEX6, GPD2, TMEM231, F13A1, NIPSNAP2, MTHFD2, LY75, KLHL27, BACE1, LAMA1, ICA1, IQCK, VPS35L, TSR2, SCMH1, TINF2, RPS6, PIR, AGFG1, HLA-DRB6,
SORBS2, GLRB, OGFOD2, ZNF862, PATJ, NCAM1, RAB25, TJP3, ZNF783, MCM9, HLCS, KYNU, TLX1, CD209, LRRC1, CD1C, ZNF764, HGSNAT, RBM47, NLRP2, ZNF83, IFT140, MCF2L, TSPYL1, CTCF,
CFAP44, NOTCH3, GPRC5B, ORC2, LINC01963, CR2, ENTPD3, DRAP1, WDR6, NINL, RRN3, OGFRL1, KRT15, BCAR3, DTNB, PTPRF, CD83, ENOX2, FCGBP, DNAI7, MLYCD, DPP3, HMGN2, SCUBE2, UBL3,
IL7R, UBE2C, GEMIN8, BTN3A3, SIDT1, NSF, NID2, NFKBIE, HLA-DQB2, VEGFA, DOCK9, SPINT2, DNAAF1, GALC, NFIX, ITK, LINC01278, AGO1, ANKZF1, SLC24A1, MS4A5, XCL1, ALOX15, PIERCE1, WDR13,
ASPH, NR3C2, COXFA4L2, TCIRG1, GATAD1, BBS1, NEIL1, RAB11FIP1, LRP5L, VPS9D1, CUL4B, AHCYL1, GDI2, EXD2, FANCG, ZMYND10, SLC5A7, PIK3CB, OS9, KCNS3, RAE1, HLA-DMB, ADCY2, SLC25A36, CCNT2,
CCDC22, UCP2, MKS1, CEP68, CUL9, TBC1D5, PSEN2, PBX1, PEX11A, KCTD7, RNPEP, MAGI2, ALDH3B1, FRK, RPA1, IGFBP5, CCPG1, GAS6, APLP2, ANKMY1, SLC22A5, SZT2, TMEM9B, TTLL3, BMPR1B

Gene list: BRD-K19946529
